Organism: Homo sapiens
Source: Enrichr library LINCS L1000 Chem Pert
Set type: genes differentially expressed after treatment with a drug or compound
Resource: https://clue.io/

Up-regulated or higher (118):
- ADAM10 (ADAM metallopeptidase domain 10)
- ADAM11 (ADAM metallopeptidase domain 11)
- ADCY2 (adenylate cyclase 2)
- ADH5 (alcohol dehydrogenase 5 (class III), chi polypeptide)
- ADRA2A (adrenoceptor alpha 2A)
- ADRA2C (adrenoceptor alpha 2C)
- AGK (acylglycerol kinase)
- AMDHD2 (amidohydrolase domain containing 2)
- ANP32A (acidic nuclear phosphoprotein 32 family member A)
- AP1S1 (adaptor related protein complex 1 subunit sigma 1)
- AP2S1 (adaptor related protein complex 2 subunit sigma 1)
- APEH (acylaminoacyl-peptide hydrolase)
- APOE (apolipoprotein E)
- ARC (activity regulated cytoskeleton associated protein)
- ARID5B (AT-rich interaction domain 5B)
- ASRGL1 (asparaginase and isoaspartyl peptidase 1)
- ATF1 (activating transcription factor 1)
- ATP1A1 (ATPase Na+/K+ transporting subunit alpha 1)
- AURKA (aurora kinase A)
- B4GALT1 (beta-1,4-galactosyltransferase 1)
- BAG4 (BAG cochaperone 4)
- BAP1 (BRCA1 associated deubiquitinase 1)
- BCKDK (branched chain keto acid dehydrogenase kinase)
- BCL10 (BCL10 immune signaling adaptor)
- BCR (BCR activator of RhoGEF and GTPase)
- BID (BH3 interacting domain death agonist)
- BNIP3L (BCL2 interacting protein 3 like)
- BRCA2 (BRCA2 DNA repair associated)
- BTF3P11 (basic transcription factor 3 pseudogene 11)
- BTG3 (BTG anti-proliferation factor 3)
- C11ORF48
- C11orf71 (chromosome 11 open reading frame 71)
- CACNG4 (calcium voltage-gated channel auxiliary subunit gamma 4)
- CACNG5 (calcium voltage-gated channel auxiliary subunit gamma 5)
- CARMIL1 (capping protein regulator and myosin 1 linker 1)
- CASKIN2 (CASK interacting protein 2)
- CASP1 (caspase 1)
- CCL25 (C-C motif chemokine ligand 25)
- CCN2 (cellular communication network factor 2)
- CCND3 (cyclin D3)
- CD40 (CD40 molecule)
- CDH15 (cadherin 15)
- CDH3 (cadherin 3)
- CDHR1 (cadherin related family member 1)
- CELF3 (CUGBP Elav-like family member 3)
- CEP72 (centrosomal protein 72)
- CHI3L1 (chitinase 3 like 1)
- CLEC4A (C-type lectin domain family 4 member A)
- CLN3 (CLN3 lysosomal/endosomal transmembrane protein, battenin)
- COL8A2 (collagen type VIII alpha 2 chain)
- COPZ2 (coat protein complex I subunit zeta 2)
- CPD (carboxypeptidase D)
- CRLF2 (cytokine receptor like factor 2)
- CROCC (ciliary rootlet coiled-coil, rootletin)
- CSH1 (chorionic somatomammotropin hormone 1)
- CSTF2T (cleavage stimulation factor subunit 2 tau variant)
- CYP4A11 (cytochrome P450 family 4 subfamily A member 11)
- DCAF10 (DDB1 and CUL4 associated factor 10)
- DNAH17 (dynein axonemal heavy chain 17)
- DNAH9 (dynein axonemal heavy chain 9)
- DPM2 (dolichyl-phosphate mannosyltransferase subunit 2, regulatory)
- DTX3 (deltex E3 ubiquitin ligase 3)
- EMC7 (ER membrane protein complex subunit 7)
- EPOR (erythropoietin receptor)
- ERLIN1 (ER lipid raft associated 1)
- ESR1 (estrogen receptor 1)
- FADS1 (fatty acid desaturase 1)
- FBXL12 (F-box and leucine rich repeat protein 12)
- FBXO9 (F-box protein 9)
- FFAR3 (free fatty acid receptor 3)
- FGFR2 (fibroblast growth factor receptor 2)
- FLAD1 (flavin adenine dinucleotide synthetase 1)
- GABRB2 (gamma-aminobutyric acid type A receptor subunit beta2)
- GALNT7 (polypeptide N-acetylgalactosaminyltransferase 7)
- GRID2 (glutamate ionotropic receptor delta type subunit 2)
- GRM5 (glutamate metabotropic receptor 5)
- HADHA (hydroxyacyl-CoA dehydrogenase trifunctional multienzyme complex subunit alpha)
- HCFC2 (host cell factor C2)
- HDGFL3 (HDGF like 3)
- HNF4G (hepatocyte nuclear factor 4 gamma)
- HNRNPH3 (heterogeneous nuclear ribonucleoprotein H3)
- HSD17B11 (hydroxysteroid 17-beta dehydrogenase 11)
- HSF1 (heat shock transcription factor 1)
- JUN (Jun proto-oncogene, AP-1 transcription factor subunit)
- KIF5C (kinesin family member 5C)
- LIPA (lipase A, lysosomal acid type)
- LRPAP1 (LDL receptor related protein associated protein 1)
- MAIP1 (matrix AAA peptidase interacting protein 1)
- MNAT1 (MNAT1 component of CDK activating kinase)
- NOS3 (nitric oxide synthase 3)
- NPC1 (NPC intracellular cholesterol transporter 1)
- NUP153 (nucleoporin 153)
- OR2B2 (olfactory receptor family 2 subfamily B member 2)
- PHKB (phosphorylase kinase regulatory subunit beta)
- PKP3 (plakophilin 3)
- PPIL2 (peptidylprolyl isomerase like 2)
- PRCP (prolylcarboxypeptidase)
- PRR7 (proline rich 7, synaptic)
- PTK2B (protein tyrosine kinase 2 beta)
- PUDP (pseudouridine 5'-phosphatase)
- RAD51C (RAD51 paralog C)
- RBM15B (RNA binding motif protein 15B)
- RNF19A (ring finger protein 19A, RBR E3 ubiquitin protein ligase)
- S100A13 (S100 calcium binding protein A13)
- SKIC2 (SKI2 subunit of superkiller complex)
- SLC27A3 (solute carrier family 27 member 3)
- SMNDC1 (survival motor neuron domain containing 1)
- SNCA (synuclein alpha)
- STXBP2 (syntaxin binding protein 2)
- SYNGR3 (synaptogyrin 3)
- TMEM97 (transmembrane protein 97)
- TRAPPC3 (trafficking protein particle complex subunit 3)
- TRIM13 (tripartite motif containing 13)
- TSPAN3 (tetraspanin 3)
- UBE2C (ubiquitin conjugating enzyme E2 C)
- URI1 (URI1 prefoldin like chaperone)
- ZKSCAN5 (zinc finger with KRAB and SCAN domains 5)
- ZWINT (ZW10 interacting kinetochore protein)

Down-regulated or lower (40):
ALG12, ANAPC5, APC2, ASPN, BBLN, CACYBP, CAPN3, CARTPT, CD164, CDK10, CDKL3, CLTB, CTNNA1, CYLD, DDR1, DNPH1, DPY19L2P2, DUSP4, ECEL1, FERMT2, GNB1, ID4, IGFALS, ITIH3, KAZALD1,
KCNK15, KCNK7, KIF17, KIR3DX1, KLHL21, KNG1, KNOP1, LILRB3, LINC01565, NR0B1, NR0B2, NR4A2, PIGF, RABEPK, TBX10

Set: CPC004 PC3 6H-triciribine-10.0
